Genes Changed Upon Heat Shock In Quadriceps Of Hsf1 KO Mice GSE95602
Homo sapiens, Enrichr library HDSigDB Human 2021

Study: GSE95602
Set type: gene signatures collected for Huntington's disease research
Resource: https://www.hdinhd.org/

Genes (56):
- ABCC2 (ATP binding cassette subfamily C member 2)
- ADAM2 (ADAM metallopeptidase domain 2)
- ADAMTS15 (ADAM metallopeptidase with thrombospondin type 1 motif 15)
- ADRA1D (adrenoceptor alpha 1D)
- APOA4 (apolipoprotein A4)
- ARHGAP18 (Rho GTPase activating protein 18)
- BHLHA9 (basic helix-loop-helix family member a9)
- CALR4P (calreticulin 4, pseudogene)
- CCDC110 (coiled-coil domain containing 110)
- CCL5 (C-C motif chemokine ligand 5)
- CD1D (CD1d molecule)
- CLDN2 (claudin 2)
- CYP11A1 (cytochrome P450 family 11 subfamily A member 1)
- DHTKD1 (dehydrogenase E1 and transketolase domain containing 1)
- EDN2 (endothelin 2)
- EPHA5 (EPH receptor A5)
- FGF21 (fibroblast growth factor 21)
- FOSL1 (FOS like 1, AP-1 transcription factor subunit)
- GFI1 (growth factor independent 1 transcriptional repressor)
- IGFBP1 (insulin like growth factor binding protein 1)
- IL1R1 (interleukin 1 receptor type 1)
- INTS6L (integrator complex subunit 6 like)
- IQCE (IQ motif containing E)
- KCNG1 (potassium voltage-gated channel modifier subfamily G member 1)
- KLRB1 (killer cell lectin like receptor B1)
- MCF2L (MCF.2 cell line derived transforming sequence like)
- MYBPHL (myosin binding protein H like)
- NETO1 (neuropilin and tolloid like 1)
- NUDT18 (nudix hydrolase 18)
- NXPE2 (neurexophilin and PC-esterase domain family member 2)
- OVOL1 (ovo like transcriptional repressor 1)
- PALM2AKAP2 (PALM2 and AKAP2 fusion)
- PDE4D (phosphodiesterase 4D)
- PLA2G3 (phospholipase A2 group III)
- POMC (proopiomelanocortin)
- PRSS43P (serine protease 43, pseudogene)
- RTL1 (retrotransposon Gag like 1)
- SCAI (suppressor of cancer cell invasion)
- SERTAD4 (SERTA domain containing 4)
- SIX4 (SIX homeobox 4)
- SLC10A6 (solute carrier family 10 member 6)
- SLC25A18 (solute carrier family 25 member 18)
- SLC7A8 (solute carrier family 7 member 8)
- SLITRK4 (SLIT and NTRK like family member 4)
- SOX15 (SRY-box transcription factor 15)
- SPHK2 (sphingosine kinase 2)
- SRD5A3 (steroid 5 alpha-reductase 3)
- TMEM252 (transmembrane protein 252)
- TMEM59L (transmembrane protein 59 like)
- TRIB2 (tribbles pseudokinase 2)
- TYRP1 (tyrosinase related protein 1)
- USP54 (ubiquitin specific peptidase 54)
- ZIC3 (Zic family zinc finger 3)
- ZNF474 (zinc finger protein 474)
- ZNF780A (zinc finger protein 780A)
- ZNF780B (zinc finger protein 780B)
